Organism: Homo sapiens
Source: DSigDB
Evidence: expression signature from Connectivity Map microarrays

Down in HL60 cells (79):
LAMP1 PRR13 PNN RAC1 USP16 RAB6D RAB6A SRP72 CBFB RAP1GDS1 NAXD DNM1L S100P CD55 QKI GSTO1 ATF5 RER1 CEBPZ CEP57 AHCY SLC39A8 CAT MRPL48 LRPPRC
AURKB HNRNPA0 BTBD1 NBR1 GRPEL1 DDX24 RAB6C CHD1L RNF114 ENOSF1 CENPF PHTF2 PGK1 ARPC4 HLA-B RNF187 LYSET CDK7 ARID1A TRGC2 OAZ1 IMMT CDC25A ATP2A2 DIAPH2
TARP RPL36AL DDX3X EXOSC8 CUL3 RCHY1 MTFR1 PSMB8 API5 SRRM2 DUT ABCB7 CCND3 SMC4 ECT2 REXO2 MRPS18B NCAPG LOC100129518 POLD2 BHLHE40 EDRF1 COPS7A SKAP2 RFC3
SOD2 NIT2 SPCS2 UBE2E1

Up in HL60 cells (6):
RPL27A RPL37A RPL38 RPLP2 RPS10 TRAF5

Down in PC3 cells (1):
APP

Up in PC3 cells (1):
KIFC1

Compound: laudanosine
